Organism: Rattus norvegicus
Source: Enrichr library DrugMatrix
Set type: genes differentially expressed in rat or human cells and tissues after a compound
Resource: https://ntp.niehs.nih.gov/drugmatrix/

Up-regulated or higher (292):
Abcc2 Abi1 Acadl Acadvl Acp2 Acsl1 Acta2 Ak4 Akr1a1 Akr1c14 Akr1d1 Alb Amfr Ang Aox1 Apoa1 Apoe Arl1 Armc1 Tat Atp1b1 Atp2b1 Atp5mc1 Atp5mf Atp5po
Atp6v0b Avpr1a Baat Bach1 Banf1 Bcas2 Bri3 Bsg Btbd2 Btf3 Bzw1 C10h5orf15 C19h19orf53 C1h11orf58 C1s C4bpa Canx Cavin3 Ccnt2 Ccs Cct2 Cd74 Cdc42ep4 CES5 Chtopl1
Cideb Clcn1 Cldn3 Clpp Clu Cmbl Cnot2 Copz1 Cox7a2l Cp Cpb2 Cpd Cpn1 Cpne3 Creg1 Csad Csde1 Ctdsp1 Ctsc Cxxc5 Cyb5a Cyp2a2 Cyp2c6 Cyp51 Cyp7a1
Ddx6 Desi2 Dio1 Dnajc3 Uox Dohh Dpf1 Dram2 Dus1l Ebp Eef1b2 Eif3h Eif4a1 Eif5 Enpp1 Enpp2 F5 Fabp7 Fads2 Fetub Fgb Fkbp11 Fkbp1a Fmo1 Fmo3
Furin Fyttd1 Gc Gck Gda Gdf15 Gemin6 Glul Glyatl2 Gnb1 Gne Grhpr Gspt1 Gstm1 Gsta3 Gusb Haao Hadh Hadhb Hal Herpud1 Hexa Hmgb1 Hoga1 Hpn Hprt1
Hsd17b2 Hspa5 Hspa8 Iah1 Idi1 Igfbp3 Ikzf5 Ipo7 Isg20l1 Kdelr1 Kdelr2 Kif2c Klf15 Klf9 Pnp Klkb1 Lamp1 Larp4b Lgals8 Lman1 LOC120101643 Lrpap1 Lsm5 Lurap1l Lypd3
Mag Map3k12 Med11 Mgat2 Mmgt2 Mpc1 Mpnd Mrpl32 Mrps35 Msmo1 Mtch2 Mtdh Mtss1 Mvk Mxd4 Myadm Naxd Naxe Ncln Ndufb8 Nedd4 Nit1 Nit2 Nop10 Npc2
Nsdhl Nt5e Nudt4 Orm1 P4ha2 Pah Pbld1 Pdrg1 Pecr Pemt Per1 Pfdn1 Pfkfb1 Pgam1 Pgrmc1 Pigu Pkdcc Plaat3 Plec Plekhf1 Plpp3 Pmvk Polg2 Polr2i Ppp1ca
Ppp4r3a Prdx1 Prkaa2 Prkd3 Proc Prodh2 Prph Psma1 Psmb4 Psmc2 Psmd4 Ptgr1 Pth2r Pts Puf60 R3hdm1 Ran Rcl1 Reep6 RGD1561181 Rnaset2 Rnf139 Rpl10a Rpl29 Rpl32
Rpl39 Rpl6 Rps11 Rps6 RT1-Da Sc5d Sdf2l1 Sds Selenop Serpina3c Serpina3m Serpina3n Serpind1 Serping1 Sft2d1 Shmt2 Slc25a33 Slc2a2 Slc37a4 Slc40a1 Slc4a4 Slc5a1 Slc6a18 Slpi Snw1
Sparc Sptbn1 Sqor Srd5a1 Srsf5 Stag1 Stmp1 Suclg1 Sult2a1 Dst Tacr1 Tcp1 Tfrc Thada Tln2 Tm9sf2 Tmed7 Tmem126a Tmem205 Tmem223 Tmem41a Tnfrsf9 Tob2 Tollip Tpsb2
Trap1 Tsc22d1 Tsku Tst Ube2g1 Ubl4a Ubqln1 UGT1A6 Uso1 Usp2 Vkorc1 Wbp1l Wdfy1 Ybx1 Zeb1 Zfp469

Down-regulated or lower (308):
Apoa2, Msrb1, Kynu, Stradb, Calm2, LOC100912041, Cmpk1, Sult1e1, Immt, Spp2, G0s2, Tns1, Gpm6a, Serpina10, Icam1, Nrbp2, Ovca2, Ces1c, Popdc2, Acads, Bckdhb, Snx5, Zfp36l1, Secisbp2l, Acaa1b,
Mrps23, Acyp1, Helz2, Atp5mc3, Dpys, Atp5pb, Adh1c, Myd88, Kcna2, Dhtkd1, Anapc5, Perp, Lcat, Tm9sf1, Tbpl1, RGD1565889, Aspg, Nlgn2, Degs1, Acat1, Swi5, Rbbp7, Cyp2e1, Nr1i2, Retsat,
Vegfa, Pon2, Mif, RGD1565157, Vps51, Cyp1a2, Comt, Sub1, Slc22a1, Lipc, Mgat4b, Txndc12, Ap2m1, Tmed9, Cyp3a23-3a1, Scarb1, Txnip, Apoc1, Slc25a25, Rbis, Pgrmc2, A2m, Ahcy, Arg1, Itpa,
Rps10, Atp5f1c, Nrep, Gjb1, Hp, LOC685548, Gsta2, Rps20, Rnls, Rida, Zfp36, SULT1C1, Cnppd1, Cyp2c22, Mtarc2, Cr1l, Atp6v1h, Gchfr, Kctd6, Slc22a18, Pacc1, Stac3, Fbp1, Psma5, Tspan12,
Cisd3, Ndufa5, Timm23, Cops9, Cdo1, Sigmar1, Wdr12, Oaf, Clpx, Khk, Cib1, Cib2, Echs1, Pabir1, Itih4, LOC120102456, Ccl6, Mfn2, F10, C1qa, Marchf6, Selenof, Sod2, Capn15, C9,
C2, RGD1564906, Pcbp1, Plbd2, Ethe1, Mgmt, Pon1, Otc, Echdc2, Slc19a2, Nme2, Acaa2, Gls2, Ppp1r3c, Fabp1, Atp5f1a, Zfand6, Acly, Rnf19a, Rnf10, G6pc1, Chmp5, Micos10, Tram1, C4bpb,
Aldh6a1, Pex5, Pdia3, Rbp1, Gnmt, Isca2, Rtl8a, Cyp2f4, Ca3, Lamp2, Stt3b, Scp2, Pklr, Nnt, Clec4f, Cisd1, Maob, Mgst1, Gbe1, Cox5a, Rack1, Pnrc1, Slc39a4, Ece1, Asgr1,
Gckr, Sephs2, Map2k5, Cth, Acsl4, Etf1, Smim14, Eci3, Trappc13, Txn1, Tspan31, Mrps5, Slc25a30, Tmem97, Mdh2, Abcb11, Fads1, Cyp4f6, Ftcd, Vrk3, Ei24, Rps8, Akr7a3, C1qbp, Sert1,
Havcr1, Cyp3a18, Tpt1, Psmc1, Ibsp, Esd, Kat2b, Pgap6, Gamt, Upb1, Depp1, Rad23b, Decr1, Pck1, Fbl, Stard10, Wbp2, Sod1, Fahd2a, Mrps7, Anp32a, Urod, Uqcrh, Apoa5, Tmt1a,
Nptxr, Sypl1, Fbxo9, Xylb, Fasn, Fh, Snrpel1, Sccpdh, Azgp1, Nipsnap3a, Hacl1, Bcap31, Pttg1ip, Rpl10, Osgin1, Ugp2, Ankrd13c, Sult1a1, Clp1, HSD3B, Hmga2, Farsb, Selenbp1, Hao2, Ubxn6,
Steap3, Shfl, Lrpprc, Mrps33, Churc1, Ugdh, Ninj1, Rps19, Arap1, Insig2, Nupr1, Ltap1, Cyp2c11, Itih3, Glod5, Ephx1, Hnrnpk, Nr1h4, Aldh3a2, Ndufb10, Adora3, Carhsp1, Psma2, St3gal6, Chst10,
Pyroxd2, Ldhal1, Acox1, Vdac2, Lypla2, Gdi2, Mal2, Cyp2j3, Psme4, Rpl23, Smad5, C13h1orf115, Sult1b1, Rnase4, Atp6ap2, Vtn, Bkgd, Hsd17b6, Dpp7, Ctsl, Cul3, Cfi, C3, Ldha, Psmd12,
Hspe1, Gstt3, Kank1, Use1, Apcs, Psma6, Copb2, Arhgef19

Gene set: Beta-Estradiol-0.3 mg/kg in Corn Oil-Rat-Liver-0.25d
